# CPC017 HEPG2 6H-cycloheximide-10.0

Organism: Homo sapiens
Source: Enrichr library LINCS L1000 Chem Pert
Set type: genes differentially expressed after treatment with a drug or compound
Resource: https://clue.io/

Up-regulated or higher (87):
CAPNS1, ZXDC, ATXN10, EXT1, KCND3, UGCG, KCNS1, GALNS, AASS, EED, TAF1A, FOXF1, DNTTIP2, PSIP1, UTP14A, DDIT4, CDC40, PLCB3, RAB3GAP2, STX1A, LOX, BTN2A2, AHCYL2, CA14, CEP76,
GLUL, DHRS7, ARG2, CALU, AQP1, CTRL, ATP2B2, ADAMTS7, MPP3, ARID5B, FGF5, ITPR1, RAD50, ITGA2B, ZWILCH, HDAC6, HOMER2, SMYD3, HFE, MYO10, GABRB2, AMDHD2, CISD1, UBQLN2, PAN2,
CRHR2, COLEC12, ABCC6, MTCL1, PGGT1B, CLN8, OXSR1, CHD8, WASHC3, LAP3, CA4, SMNDC1, APOA1, GTF2E2, CACNA1G, AAK1, JPT2, BCL6, COLQ, PRPF18, FAM234B, FDFT1, FAM13A, KIF5C, DDX10,
POLR1C, HLA-DRB4, EPB41L2, BCLAF1, ANGPTL2, WFDC8, CAPRIN1, AGO2, CARMIL1, CYLD, OGFRL1, DAP

Down-regulated or lower (77):
TM4SF1, EML3, HFE, MNAT1, AP3S2, INF2, ATP6V0A1, HLTF, REEP4, HOXD10, ASPN, IGHM, SLCO5A1, ZNHIT6, AURKA, RFC2, KXD1, CENPC, DLK2, DVL1, ATP5PO, FAM182B, ELP3, ASAP3, MELK,
LHX1, CCL5, PKLR, CDC14A, ACAA2, GINS3, NPEPL1, GALR2, HSPH1, DAPK1, ZNHIT2, CPNE6, ZNF586, SCRN1, DOCK6, DHRS2, CEP97, C3, HLA-DPA1, ARHGAP25, RBM15B, ASF1A, DICER1, NR0B1, PAK6,
RPL18, MTERF3, FZD9, RREB1, PPP1R14B, SPINK2, EDA, ARPP19, NR0B2, B4GALT7, SERPINB13, RPA1, DDX19A, DAXX, DUSP3, BBS7, TNFRSF21, CPOX, ERAL1, DYNC1LI1, ZNF783, HLF, PRX, C5, HEG1,
CDHR1, C2CD2L
